Gene set: NPSR1 knockdown 96h HT29
Species: Homo sapiens
Database: Enrichr library L1000 Kinase and GPCR Perturbations
Set type: genes differentially expressed after knockdown, knockout, mutation or overexpression of the named gene
Resource: https://clue.io/

Up-regulated or higher (300):
ABCC5 ABCF2 ABO ADAP2 AIP AKAP3 ALKBH1 ANKLE2 ANKRD26 AP3B1 APOC2 AREL1 ARFGEF2 ARHGDIA ARHGEF2 ARNT B2M BIN3-IT1 BORCS8 BTK CA5A CABP5 CAMSAP1 CBL CBX4
CCL7 CCR6 CD101 CD69 CDC40 CDK10 CEBPG CENPM CEP170B CFAP70 CHERP CIRBP CLEC1B CLEC4E COQ7 CPB2 CSF3R CST6 CSTF2 CYCS DDX49 DEFB126 DGCR11 DGKB DGKG
DGKI DHODH DHX38 DMAC2 DMD DNAH7 DPF3 DRICH1 EIF2B3 ELL ELL2 ELSPBP1 ERH ETV2 EXOG EXOSC2 EYA3 F12 FAN1 FBXO46 FCN2 FECH FEM1B FERRY3 FETUB
FGF22 FKBP8 FLNB FOXD2 FOXP3 FZD3 GABRA2 GALNT11 GCC1 GGA2 GIMAP4 GIN1 GIT2 GPR37 GPR6 GSTM2 GTF3C5 H2BC3 HCG4B HEMK2 HIGD1A HLA-DOB HMGCS1 HOOK1 HOXC4
HSPA4L HTR2C HTR7 IFNA10 IK IL1RN IL23A IL3RA INPP4A IQSEC3 IRF1 IRF4 JADE3 JAK2 KANSL2 KCNA4 KCND3 KCNJ14 KCNJ4 KCNQ2 KCTD20 KIR2DL2 KLHL1 KLHL18 KRT33B
LAS1L LECT2 LETM1 LGI1 LILRA1 LIMK1 LINS1 LOC100130741 LOC100131510 LOC100287483 LOC100507619 LRRC31 LYPLA2 MARCHF5 MARK3 MATN1 MAX MCPH1 MDM2 MECOM MIA2 MLLT10 MPP1 MRPL19 MTERF1
MTHFD2 MVP MYC MYO1F NACA NBN NCAM1 NDUFB2 NDUFB7 NDUFS6 NEDD4L NFX1 NOCT NR2C2 NSD1 NUDT9 OCLM OR12D2 OR5I1 ORC5 PABPC3 PAPSS1 PARP3 PARVB PCCA
PCCB PCDHB12 PCID2 PDCD11 PDCD5 PEX16 PHAF1 PIAS1 PIEZO1 PIK3C2G PKDREJ PLA2G2D PLCB1 PNPLA3 POFUT2 POLL POU6F1 PPME1 PPP1R12B PPY2P PRKAG2 PRKN PRKY PRORP PSMA3
PSMB10 PTPRG PUS7 PXN PYHIN1 RAB2A RAD52 RARB RAX RGS12 RGS7 RGSL1 RLBP1 RNPS1 ROS1 RPL10 RPL13 RPS19 RREB1 RRN3P1 RSU1 S1PR5 SACK1E SCAND2P SCFD1
SCN5A SDHB SEC16A SERPINB8 SETD3 SHOX SIDT1 SIGLEC9 SIRAL2 SIRPB1 SLC1A6 SLC22A7 SLC25A30 SLC26A1 SLC30A5 SLC36A1 SLC9A7 SLFN12 SMIM7 SMO SNED1 SNRNP35 SORBS2 SOX30 SPP2
SPR SSTR1 SSX1 ST3GAL5 STAG1 STAM2 STAP2 SULT1C2 SUPT5H TAAR5 TAP2 TAS2R14 TBC1D31 TBX6 TEAD4 THNSL1 THOC2 TMCO6 TNFRSF25 TOMM34 TOR4A TRAF3IP3 TRIM14 TRIM15 TRPA1
TSPAN5 TUBA8 TUBGCP2 UPK1A USO1 USP33 VARS1 VPS26C WDR77 WFDC2 WNT2B YIF1A ZBTB43 ZIC4 ZKSCAN1 ZMYM4 ZNF180 ZNF263 ZNF276 ZNF277 ZNF35 ZNF710 ZNF767P ZNHIT1 ZZZ3

Down-regulated or lower (300):
AAK1, AASS, ABCB4, ABCG2, ABHD10, ACADL, ACAP2, ACTB, ACTL7A, ACTR1B, ACYP1, ADAMTS7, ADGB, ADGRG6, AHCYL1, AHI1, AKAP12, AMELY, ANKRD1, ANP32A-IT1, AP2B1, ARHGAP1, ARHGEF12, ARHGEF28, ASB4,
AURKB, BCKDK, BCL6, BCS1L, BRDT, BTBD18, BTD, C6orf62, C9, CACNA1G, CACYBP, CALM2, CAMK2G, CCAR2, CCN3, CDK2AP2, CDKL2, CDKN2C, CENPC, CENPO, CEP68, CERT1, CFAP298, CHMP4A, CNOT2,
COL19A1, CORO7, CRY2, CRYGB, CSTF2T, CTAGE11P, CTNNBIP1, CTRB2, CTSK, CUL4B, CYB561, CYTH3, DBNDD1, DCTN4, DCUN1D4, DEF8, DGKQ, DHRS12, DHX40, DIAPH2-AS1, DIS3, DMWD, DNAAF8, DOK3, DSN1,
DZIP3, E2F5, E2F8, EIF2B5, ELOA2, EXOC6B, FAM162A, FAM168A, FAM66D, FBXO9, FDXR, FHL5, FLJ11710, FLJ20712, FNDC4, FNDC8, FOXB1, FOXD3, FRMD8, FSCN2, FSTL1, FUT8, GABARAPL3, GABRA3, GAPDH,
GFOD1, GIPR, GLI3, GLO1, GLP2R, GNAS, GNAT3, GOLPH3L, GPR135, GPR31, GRM1, GRN, GSC2, GSTCD, GTF2H2B, GUK1, GULP1, GYG2, H2BC13, H2BC4, H2BC9, H3C8, H4C6, H4C7, HIC1,
HIF3A, HIRIP3, HIVEP1, HMBOX1, HMGN2, HNRNPA0, HSD11B2, HSD17B14, HTT, IFIT1, IFT74, IFT81, IL12B, IL5, IQCC, ITGA9, ITPR2, ITSN1, JAK3, JUN, KAT8, KCNH1, KCNJ13, KIAA1661, KLRK1,
KRT36, KSR1, LBX1, LFNG, LGSN, LHX5, LIPE, LMF1, LOC100505870, LOC100507009, LOC57399, MAPK1IP1L, MAST2, MBOAT7, MDFI, MED17, MED27, MMP27, MORF4L2, MOSPD3, MRE11, MRPL41, MTMR7, MYL12B, MYO16,
NDUFAF5, NECTIN3, NFKB1, NIPAL3, NKAIN1, NOP14-AS1, NPVF, NR1I3, NRBP1, NSL1, OR3A2, PAEP, PAIP1, PCDH7, PCYT1B, PDE3A, PFN1, PGAP3, PHEX, PIGQ, PIN4, PJA1, PLEKHF2, PLPP3, PNLIPRP2,
PNO1, PODXL2, POLR3E, PPFIA3, PPP1CB, PPP3CA, PPP6R1, PPT1, PRDM16, PRPF31, PSMA2, PSMB6, PTPN1, PTTG2, RAB7A, RAP2C, RAVER2, REPS1, REPS2, RGS11, RNF17, RNFT1, RPL32, RPLP2, RPS20,
RPS24, SELENOT, SHH, SIGLEC8, SLC18A1, SLC19A4P, SLC2A4, SLC5A5, SLC6A2, SMIM14, SMPDL3B, SNRPA1, SNTB2, SOX1, SPATA6L, SPATS2L, SPI1, SREK1IP1, SSTR5, ST8SIA2, ST8SIA3, STAT1, STEEP1, STIP1, STUB1,
SUCO, SUMO1, SUPT3H, SUZ12, TAF11, TAS2R9, TBCE, TBX3, TEF, TFDP2, THEM6, TMCO1, TMEM183A, TMPO, TMT1A, TNFRSF21, TNIP1, TNP2, TOP3A, TPRA1, TPSG1, TRAPPC2L, TRIOBP, TRMT44, UBXN2B,
UTF1, VAPA, VPS13C, VRK3, VSIG10, WAC, WASHC3, WASHC5, WFDC1, WNT1, WSCD2, ZNF142, ZNF174, ZNF184, ZNF207, ZNF292, ZNF442, ZNF606, ZNF771, ZNF813, ZNF839, ZNHIT3, ZPR1P1, ZSCAN2, ZSWIM8
